Set: CRCGN009_HEPG2_24H:O01
Species: Homo sapiens
Database: Harmonizome dataset Carcinogenome Chemical Perturbation Carcinogenicity Signatures
Description: geldanamycin 20.0 um perturbation at 24 h in HEPG2 (Carcinogenome)
Set type: small molecule perturbation
Association: gene-small molecule perturbation associations by differential expression of gene following small molecule perturbation
Measurement: gene expression by L1000 assay

Increased expression (1000):
CDPF1, P4HA2, HSPA1A, UBE2L6, MAP7, ABL1, TIMP2, P4HTM, FOXJ3, DUSP14, HSPB1, CDK7, INPP4B, TM9SF2, H2BC21, FCHO1, BAG3, FRS2, CTSL, CYTH1, FAM20B, FBXO7, DNM1L, TMEM109, E2F2,
UGDH, DHRS7, TNIP1, SHB, TM9SF3, HMGCR, RRS1, TP53BP2, FASTKD5, ABHD4, CBR3, ASB7, RAB11FIP1, HACD3, CGRRF1, PTK2, RPL39L, H2BC12, FOXO4, SNIP1, LOC124907782, BCL2L11, BNIP3L, TLR3, SLC35F5,
CASS4, NCK2, NCK1, IST1, MYO10, AP1G1, CLPX, LRPAP1, ZDHHC7, PRDX5, BEST2, BLCAP, MYLIP, TAPT1, HERC6, CNOT8, TERF2IP, HDAC2, EED, IL2, STYK1, YPEL5, CORO1A, SACM1L, BACE2,
INSL5, TXNL4B, ARL4C, VAV3, MACO1, TENT4A, BAD, TRAPPC6A, CEP97, PHACTR2, NFKBIE, CHERP, MBTD1, PAK4, ATP11B, VGLL4, CDK17, MEST, TXNIP, CYSLTR1, BCL7B, ZNF16, RALB, RAB4A, MAGIX,
POU6F2, PRCP, EFCAB14, NCOA3, RFX3, DRD1, MKRN1, H1-5, AKAP5, MCHR1, GLP2R, MBTPS1, SMARCD2, PSMD9, USP7, RGPD1, NUCB2, MFSD6, HSPA1B, ADRB2, SYF2, GRWD1, MLNR, COL2A1, BBX,
HLA-DMA, PYY, PTGS2, GLI2, MS4A12, DDHD2, PURG, GNAI1, MTRF1L, STIMATE, CFLAR, PDE6A, ZCCHC2, OR2J3, ZNF394, WIPF2, ZNF263, ZBTB3, NR3C1, FOXD2, HEXIM1, ZXDB, S1PR5, RAVER2, CCNA1,
KLF3, PPP2R5A, ZNF362, SYTL2, PDE4D, NFATC3, PKD2L2, VHL, OSER1, P2RY10, FOXB1, JADE2, KITLG, F11R, PAPOLB, IL3, UBQLN2, FEZF2, ATXN3L, RASAL2, SARAF, TMCO1, ZNF749, HTR2A, PAQR5,
CFAP43, KLHL26, LCN2, H2AC19, TUFT1, CTDSP2, MYO5A, HMG20B, SRD5A3, CCDC186, PRAF2, DSTYK, TMEM127, KAT6A, FASLG, BMP3, YY1, PARP1, GOLT1B, PRKN, TWSG1, ZFX, DAZAP2, RTF2, PHAF1,
LUZP1, GMPR, NOX3, SPACA1, B3GALT5, NLK, AANAT, ATP2C1, POU3F4, ETV3, BCO1, SOX30, CCNK, CAPN11, IMPG1, SPICE1, KAT6B, LMTK2, PPM1A, LGMN, CA4, HBP1, AP4E1, CIRSR, NPHP1,
TRAM1, UBE2L3, ZNF214, FOXE3, RNF114, ZBTB5, GLRA1, CD96, PNRC1, SLC35A1, KNL1, ATP6V0C, PRRG4, IL17F, MS4A2, CD59, DAB2, GPATCH2L, LITAF, GNAT3, HAPSTR1, FGF12, GSC2, GLRA3, EVL,
AFDN, GORASP2, TBR1, VN1R1, TIPARP, TAF7L, GNB5, GPR18, ZNG1A, ABCG1, CCDC144A, ACOXL, KDM5A, NPVF, HHLA2, PRKRIP1, NFIL3, ATG16L1, LIMS1, IL4, STK17B, EDDM3B, NPBWR2, OR3A2, TRPC3,
SEC14L1, BSG, ZNF80, KLHL21, TESPA1, POU1F1, PTPN1, DNAJA1, EFNA2, ZNF585B, FOXD3, FABP2, ADNP, ZNF549, COL4A6, VEZT, HOXA2, GCNT4, TEX12, CRYBA1, CASP2, P2RX2, DGKE, GNGT1, ZNF460,
PLEKHF2, CWH43, CRX, LGALS13, PLA2G2F, EPB41L4A, NMBR, OR2F2, MMAB, ITGB6, ZNF780B, ADAMTS8, YTHDF1, PARD6B, JUP, TIGD6, SERTAD2, TLX3, MSRA, CPB1, EPN3, NRDE2, ZFHX3, USH2A, ABI1,
SNX3, PACS1, TRIM49B, IL21R, ZBTB33, FBXO11, GRHL2, TEX10, TMEM9B, PTPN21, CFAP68, ARL15, WDR48, PTMS, NCOA2, ZNF132, KIF24, MAP3K7CL, TAF13, H2BC14, OR10H2, IP6K2, STIM1, SRC, CMTM6,
GFPT1, CDC40, KRTAP9-9, REPS2, UBE2G1, KHDRBS2, GABRA3, RAD21L1, OR3A1, PDE6H, ATXN7, TAPBP, SPO11, ZNF668, OR1D4, ZNF34, TBC1D22B, PITPNM3, SERINC1, SLC20A2, GPR85, KLRB1, CABP5, SEMA3D, GNRH1,
CDC14A, MITF, SLC28A2, BAHD1, PIK3CG, ULK1, PPP1R13B, STOM, ELOA2, SCN11A, PBOV1, IER5, PRKX, ICAM5, RNASE7, BCAP31, VPS37C, CNTNAP3B, TMEM59, UBXN7, ZNF157, ADRA1B, ATP1B1, TRIM56, HOXB2,
NOTCH1, KLHL11, YIF1B, IFNA8, OPN1SW, RNF125, SCRN3, FRMPD4, MTMR12, DCAF13, ALOXE3, CBX4, KCNJ3, F2RL2, VPS50, SMURF1, SMIM40, MAP1LC3B, TEF, MOB4, GRIA1, PPARGC1B, ANO2, NDUFAF5, GPC5,
LCOR, PDE7B, CRISP1, IDO1, ANP32D, HSP90AB1, ASIC2, PI4K2A, ITGA8, SPAG7, PDLIM1, SPOCK3, PRKCH, NKX3-2, B3GALT2, KTN1, METTL16, IGF2R, FZD1, BMAL1, STMN3, ABCC5, TRPC5, IL18, GP6,
RAB27B, CYTIP, ZNF440, ZNF471, MALT1, TACR1, GAN, RBM22, TMEM156, MED25, HLA-DRA, REL, DEFB126, ROS1, ZNF674, GTF3C4, SH3PXD2A, FAM135A, ELK4, GABPA, SQOR, GID8, KLRC4, ELL, NIPAL3,
PLEKHH3, IRGC, INVS, GPR87, SPRING1, MAPK1, DLX4, PTTG2, SLAMF8, NDEL1, ADAMTS20, BMP15, OSBPL2, GABRA5, PDE6C, MTMR7, WBP11, ATG14, PLEKHB2, SPINT1, KIRREL1, ZMYM5, OXCT1, LOC100996709, FOXL1,
SLC25A30, PEDS1, TLL1, CHD6, EDDM3A, SPATA1, JPH2, AHDC1, TESK1, ZNF81, GPR63, COL4A1, CCNT1, SLC2A4, PPEF2, PDE12, GPR161, PLEKHA2, ADCY10, XCL1, RYBP, SMAD3, GRIK3, CNKSR2, POU4F3,
IFNA5, TPD52L2, PTHLH, TGFB1, HOXA10, ST8SIA2, CYTH2, MSH4, MYEF2, FSCN2, TGFB3, AQP8, ZNF493, ST7L, H2BC6, ATP8B3, ADAM7, OR2W1, CCDC88C, OR2J2, RFPL1, GNPTAB, LSM14B, CD63, KCNK13,
CCT8L2, EPHA3, ILRUN, HCRTR1, SSTR2, GJA5, SPRYD7, TMLHE, SYNPO, MAGEB3, IKZF4, RAD21, RHOG, TXNRD1, FEM1B, OGA, IKZF2, DIO2, GPR173, ANKS1B, TBC1D15, FPR3, CD72, TBX4, BTNL2,
TMEM40, PHF24, C6orf89, TMEM50A, PLA2G15, GCM2, MPZL1, GLUL, PRTN3, COL4A3, DOT1L, EPB41, IFNG, IDS, ADAM29, TNP2, YTHDF3, MAGEC3, COL4A4, EYA3, ARHGAP28, TRAF6, RASA4, TAF4, BTBD7,
CNGA1, SYN3, PAFAH1B1, ZNF250, DDI2, MON1B, TNF, MYH9, CD226, B3GALT1, MEAK7, WDR47, LAPTM4A, RNF11, BRDT, USP3, OR7A10, CAB39L, KCNK3, HIC1, CDH20, PYGO1, TAB2, HMHB1, BRSK2,
CD81, PCDHGA11, DIAPH3, UBQLN3, HRH4, COQ8B, KRTAP1-3, CDC50B, KCNH1, GIT2, NHERF2, NTN1, VCPIP1, ZNF391, PDE5A, RNASEL, SLC12A6, DNAJC28, KCNH6, SPI1, MCF2L2, WFDC1, ZNF350, ZNF254, TNFSF18,
IGF1R, HERC3, PIK3CA, KLHL36, CDH9, ISCA1, RNF19A, SH2D3C, NSD3, NTAN1, PDIA3, TFAP2A, FLT4, CYB5R3, ANKRD44, KCNE1, TAS2R9, CYLD, FSHR, SLC11A2, TANC2, FAM120C, ORC4, SLC15A2, ZNF234,
CCDC121, NIBAN1, ADRA1A, DHX8, ZNF225, CTCF, CCDC106, USP53, CRCT1, MDM4, YME1L1, IMPG2, FAABTP, RAB3B, PCDHGA1, ASH1L, ADGB, LPGAT1, KLHL24, EXOC6B, TMOD3, BTG3, CD160, CACNA1C, ERV3-1-ZNF117,
PTPN14, SP140, SUV39H2, IL12A, FGF8, UBN1, GABRG3, FAM204A, OR51E2, ZNF589, AIFM2, WDR82, SCAI, LBR, RBMXL2, CHRNB4, RNF139, H2BC17, ABCC4, NUAK1, TAS2R7, SLC25A36, IKBKB, AKIRIN1, STXBP6,
EPPIN, IGF2BP2, TCF21, SLC35A3, CRKL, IFNW1, P4HA1, RANBP9, BAG4, LHX6, ATG5, GFOD1, CARMIL1, KRTAP2-3, OR11A1, ZKSCAN8, HTR2C, MED21, IBSP, ZDHHC18, ZNF407, TENT5C, FBN2, SCYL2, IFNA1,
GRIN2A, PDCD1LG2, ALOX12B, HSBP1, SYNGR3, KCNB2, SLC39A7, GUCA2B, SOCS2, ZNF345, BRF2, AMELX, GFM1, KPNA5, AGBL3, ARHGAP11A, LPAR4, SLC6A3, NTSR2, RNF38, SPATA31C1, MLEC, LGALS12, EHF, UBAP1,
RBPJ, ERP44, ADAM28, RPE65, PRDM9, CABP1, CCDC30, DIPK1A, RAB40A, USP12, CRYGB, CACNA2D1, PCDH7, RMND5A, MAGEB4, ZMYM6, PKIG, TMEM242, ESRP1, INS, ARL6IP5, PPP6R1, EPHA5, RNF10, IL12B,
PDE2A, DYRK1A, KIR3DL1, ICOS, MROH9, THUMPD1, KCNV2, RASSF8, SLC6A9, OR1A2, ACTR8, FGD6, BRS3, LINC02854, DERL1, PHC3, ATP2A2, FZD2, ADAM18, LHX2, TAS2R13, DLGAP1, PRSS23, GMEB2, GPR6,
PLEKHO2, TEP1, ADAM2, RXFP3, CCDC6, CDY1, PCGF1, AFF3, TIMM50, TGFBR2, PRSS21, NDRG1, SRP14, MXD4, SBSPON, GABRA2, RGS20, SYPL1, SEC14L4, PIWIL1, SLC28A3, HTR3B, FBXL2, CBX8, UCP1,
TEX13A, HOXB8, RAPGEF2, NEUROG2, PPP1R12A, SCARB2, TFG, PDGFB, GAL3ST1, CD22, ATXN2L, SCNN1B, DRD3, PROCR, HSD17B1, NT5DC3, PRSS8, VPS53, HPGDS, DNAJB6, TRIM62, BTC, TRPM6, MRTFA, FAM13C,
IKZF5, OLR1, RUNX1, CAMK1D, STX17, ZNF780A, GPR50, PRDM8, SIAH1, ITPKB, NUP58, WDR25, CLIC2, TAS2R10, GEMIN8, MICB, ADRM1, LRIT1, PIK3CB, DGAT1, MAPRE2, SMNDC1, DOCK10, ZNF613, PRKAA1,
SETD2, ZIC4, GPER1, PLA2R1, KLRG1, PDE3A, ACTL8, ZNF212, KMT5A, RALGDS, WAC, GRIK4, HSD17B6, RB1CC1, ELAPOR1, CYP27B1, PRAMEF13, PSG2, CUL3, CNNM2, NXPE4, CAMK2N1, OR2B2, LMO7, USP14,
ARMC9, CASP7, TBCC, GPX5, PSTPIP1, MMP9, BNC1, FBXW11, MARK4, CYSLTR2, DCTN4, IFNA2, KLRC3, RORB, TSBP1, GARRE1, BMPR2, TBPL1, CD244, AIPL1, CMKLR2, PPIAL4H, AREL1, PHLPP1, MMP2,
MTM1, RAB1A, CCL8, C5AR2, ZBTB6, YY1AP1, ADRB1, NEU2, GPR135, NPRL3, ATG3, SLC5A4, PRKG1, MTMR10, CAMSAP1, PHF21A, MATK, PPP1R2C, PGM5, STK24, ELF4, DUSP21, GK2, TSSK1B, LDHAL6B,
FOXN1, TMEM212, ANGPT1, SLC30A4, ECD, SLC5A12, GPR88, WIPI2, CEACAM7, TRPC7, HUNK, NR2C2, CRYBB1, ZNF675, EPS15, LMBRD1, MAGEB1, RGS10, NUP153, CYTH3, FBXL7, FBXO24, TNFRSF9, ZFP64, CTNND1

Decreased expression (712):
C2CD5, GALE, STUB1, UBE3C, TIMM9, ANKRD10, PYCR1, PPP2R3C, ABCB6, CNDP2, PLEKHJ1, PLS1, TUBB6, MRPL12, MRPS16, AMDHD2, ZDHHC6, CDK4, CCDC86, DUSP6, ASCC3, ITGAE, PCK2, NLRP2B, INTS3,
IER3, SLC5A6, ETFB, ARFIP2, ELAC2, RUVBL1, CCNB1, POLR2I, CDC25B, TRIB1, CHMP4B, HEATR1, SKIC2, RSU1, MYC, TCERG1, PSMG1, CETN3, NUP85, RFC2, NIPSNAP1, DPH2, PREB, HMGA2, LSM6,
CDC20, ZW10, DSG2, KHDC4, POLE2, CCNA2, ADO, RXYLT1, SCAND1, MTERF3, PECR, SUV39H1, STAMBP, NFKBIA, CPSF4, RRP12, CDK1, NOC3L, TOP2A, IPO4, TCTN1, SLC25A13, NAT9, ACOD1, MRPS7,
UBE2A, PAFAH1B3, DECR1, CHEK1, PIK3R4, NIT1, COG2, RPP38, TLCD3A, AURKB, IDH1, PSRC1, DHRS4, TSPAN4, COA4, OXA1L, ACADM, STX4, ZNF274, IDE, EXOSC8, TIMM10, PMS1, GNPDA1, CHMP6,
TOPBP1, BCS1L, SRMS, FAM216A, ABCE1, GMPPB, FANCI, CCDC90B, TXLNA, COQ4, SPDL1, CBR1, WDR77, SYNE2, KIF14, IFRD2, RAP1GAP, MCM10, POLD4, ZNF593, WDR12, MYBL2, NUP42, THTPA, SRP54,
SLC25A11, MRPL58, DDB2, GEMIN6, TRAPPC12, ARHGAP5, CENPE, RMI1, FPGS, OXLD1, TCFL5, CARS2, QTRT1, NDUFAF3, MAPK13, AGL, ZPR1, AARS1, DNA2, FKBP3, PARP4, SNF8, TSEN2, ZBTB35, SCCPDH,
GEMIN2, BIRC5, PSME2, SPG11, NGRN, NCAPG2, S100A13, PRR3, PRPF4, GLOD4, RBKS, ALG6, BCCIP, UFM1, DFFA, VARS1, AGAP4, AZIN2, SNAPC1, PIPOX, TRIP13, CDC7, TOR1A, TRMT61B, EMC9,
VMP1, DAPL1, BLM, ENOPH1, PUS1, AKR7A2, AK6, SLC25A10, ASF1B, MTG1, NEK4, FAAP100, HADH, MRPS31, CDKN3, PCYT2, CSTF3, ARID5B, RFC5, SMC6, ICAM2, MUS81, SDR39U1, FCN1, MSRB1,
ATIC, STK25, IARS2, SLC25A46, CD58, MAP4K4, MSH5, TCEAL4, SEC23A, COG7, UGGT2, NT5DC2, POLA1, NUP88, RRP9, SNRNP40, MPV17, RPA3, MRPS33, FAH, APBA3, TRIM9, MAD2L1, UQCRQ, ENDOG,
CISD1, TLR4, FABP5, VCAN, BAZ1A, PPP3CB, PIGF, POLR3K, CEP55, ABHD11, FGFR4, TRMT13, GPN3, TIPIN, PGAM4, TRAPPC8, THOP1, GTF3A, PEPD, HAX1, LOC124908558, PAM16, SLC35B1, GCDH, LCMT2,
SUCLA2, ENTR1, DSN1, PXMP2, SRRD, SLC30A9, ZNF83, DHFR, RWDD2B, PDE6D, NPLOC4, CEBPD, BORA, ORMDL2, LIF, ZNF692, PUS7, YARS1, EIF2B4, GMPPA, SHMT1, FIBP, GPS1, POLR1G, TSNAX,
KMT5B, MRTO4, VPS45, MINDY1, AASDHPPT, PAGR1, MTO1, ZNF232, GLRX, ASL, TIMM8B, EIF4EBP3, PACSIN3, RFC4, MCTS1, CHST2, PDCD11, WDR73, SDHAF3, ASPM, RPP25, ATP5MC1, ANKRA2, CAPN10, PCM1,
AKAP11, DHRS2, FARSA, STOML1, SOAT2, FNDC4, NLGN4X, FEN1, TBC1D10C, MSANTD2, EEF2KMT, ANKRD17, UQCR10, IFT88, PURA, ANAPC10, NUBPL, MAT2A, TOGARAM1, TFB1M, MAK16, CDKN1B, SRSF7, PYGL, PDSS1,
HEBP1, DDX56, DUS1L, PLS3, JPT1, AP5M1, HIKESHI, PLSCR1, NOP16, UCHL5, MSTO1, DLGAP5, FGR, SLC38A10, LONP2, NDUFA7, COPG1, METTL1, PRMT3, ADAMTS1, WDR43, ACY1, GATB, SERPINE1, GSTZ1,
EXOSC5, THOC1, ACOX1, AP1AR, GAA, ACADVL, SACS, DPF3, CLPP, JMJD1C, MRPL3, CENPX, EXO1, SUPT20H, METTL22, SCFD1, SQSTM1, DRAP1, TARS1, HOOK3, FLOT1, CHAF1A, MAGED4B, CAPRIN2, ABHD6,
HTRA2, LSM5, CDC16, TCTN3, NNT, WASHC4, NOP2, GYS1, IMPDH2, GTPBP2, TIA1, TBC1D31, LOC128966622, PPP2R3B, TELO2, MTHFD1, HAUS7, ZC4H2, PFAS, SMIM5, RPIA, RBM15B, DNAJC13, GATM, CCP110,
CBR4, FUT8, CENPS-CORT, PLIN3, DENND2D, MRPL57, RBBP4, RFC3, PALB2, GINS1, GALK1, COA3, KIAA0586, MYL5, AIMP2, TFDP1, PKIA, LGR5, GAP43, METTL3, EEF1E1, STMN4, DDTL, PCNA, ASCC2,
IRS2, PNO1, SEPHS1, GCLM, PCMT1, ZNF302, TAF9, ZNF586, PBK, NGLY1, BTAF1, PCCB, PMVK, ATAD3A, NHP2, UCHL3, POLR2G, WASHC3, TDP1, KRCC1, ACYP1, ECT2, F3, MLH1, TUBB2B,
DECR2, KEAP1, MYG1, POP5, PIBF1, NDUFB1, NUDCD3, EDEM1, DYRK4, ENOSF1, ACTR10, FTSJ1, MXRA8, STX10, HMMR, USP6, DBI, ZNF200, CCNL2, LOC102724560, CHI3L2, NEMF, RAD51C, NELFE, GTPBP3,
PEX10, MRPL19, MOGAT2, CEBPA, RPRD1A, ANXA5, HOOK2, RNASEH2A, IL6, EIF4ENIF1, ARMCX3, CDC6, ZMIZ1, GCHFR, TTC27, DPEP1, LHFPL6, TTC4, RPL26L1, MRPL46, MCM7, NAGK, PSMD10, TGDS, WDR3,
ICE2, AASS, ZBED5, APEH, POLE, COQ6, APPBP2, TKFC, ATP5PD, BAX, ARMCX6, LBHD1, BYSL, MDN1, FOS, TBC1D3G, LAMTOR2, FBXL12, HKDC1, CASP8AP2, SLC50A1, MYCBP, IBTK, SLF2, ASPSCR1,
OGFOD1, ZNF638, ALDH7A1, SPTAN1, FAM50A, PPIP5K2, PTPRE, SKIC8, GSTA4, CDCA8, MRPL34, ZWILCH, ARGLU1, FAN1, MAPK9, PPY, MX2, XPOT, LDHD, PSMC3IP, TMEM126B, CENPM, HGS, DENND10, OSGEP,
LSM2, HDAC6, FAM114A2, MYL6B, USP11, TENM4, NDUFAF1, ERAL1, CERS1, BBS1, CLTCL1, TMEM176A, TRIM27, PRKDC, RPS6KC1, SPRY2, MST1R, COQ9, R3HDM2, TBC1D8B, EIF2S1, ZMAT5, HJURP, NUP62, TOM1L1,
FOSL1, SCAMP5, TSC1, RMDN1, TMA16, MTRF1, MGA, TRIP10, FIS1, SLC2A9, KLHL9, MEA1, CENPA, PGLS, SLC12A8, CNTRL, NPM3, TPX2, DNAAF2, ZNF451, GTF2H4, SRR, NOP56, DEFA6, PLGRKT,
ASAH1, CARD8, NOL9, INTS6, RBBP8, DTYMK, MYO18A, SCN3A, RBFA, HGH1, BRIX1, INTS8, NEK1, MCAT, EIF6, ITPA, TMEM208, CEP170, MMP24-AS1-EDEM2, MAPK12, ZNF318, RELB, MRPL33, SEH1L, CDK5RAP3,
GSPT2, CKAP2, EPRS1, AMZ2, CIDEB, PEX12, ABLIM1, SPATA20, PHYH, DPYSL2, STT3A, ARHGAP1, DNAAF5, PAXIP1, CARHSP1, RUBCNL, ETV4, SCML2, KNTC1, TUBG1, POLDIP2, DDX46, ADSL, EAPP, COPS6,
UROS, TEX30, COPS7A, PAAF1, R3HCC1, SECISBP2, EXOC1, TNFRSF21, EMC6, TAF1D, PPIF, PYROXD1, METTL25B, POLA2, TRMT2A, NAP1L3, ZFC3H1, TM4SF4, ARMCX5, ATRAID, ADSS2, YKT6, HAUS4, MARS1, ZNF672,
NOC2L, ZBTB24, DHX16, CLK4, ENAH, MZB1, NUP107, TARBP1, SDHD, CYREN, KIF15, ECM2, SERPINE2, UTP6, TERF2, POT1, MSRB2, KIF20B, FOXK2, SMG8, RPL36, TP53I3, CBX5, PIH1D1, RIOX2,
MRPL35, RPAP1, UQCC1, SPAG4, MICU2, FGGY, RWDD3, CEP192, CUEDC2, SLC16A5, ANAPC15, KIF4A
